# AIRE KO MOUSE GSE2585 CREEDSID GENE 273

Organism: Mus musculus
Source: Enrichr library TF Perturbations Followed by Expression
Set type: genes differentially expressed after knockdown, knockout, mutation or overexpression of the named gene
Resource: http://www.ncbi.nlm.nih.gov/geo/

Up-regulated or higher (263):
Acad9, Actn1, Actn3, Adam8, Aebp2, Agap3, Alas1, Angel2, Ank1, Aplp2, App, Arf4, Arhgap1, Arl2bp, Armc10, Atf4, Atp6v0b, Atp6v1c1, Atp6v1h, Azin1, Basp1, Bcl10, Bhlhe40, Birc2, Blk,
Blnk, Bmi1, Bnip3, Bnip3l, Cask, Casp4, Ccdc186, Ccdc50, Ccnb1ip1, Cd74, Cd83, Cdc42se2, Cdca7l, Cds2, Chordc1, Clic4, Clip1, Clk1, Clptm1, Cmbl, Cmtm6, Cog6, Col5a2, Copa, Creld2,
Csde1, Ctsh, Ctss, Dcn, Ddx5, Dlg1, Dnajb1, Dock9, Dsg2, Dtx2, Dusp16, Eef1a1, Eef2, Eif1, Eif3c, Eif5, Elovl5, Eno2, Entpd4, Ero1a, Ero1b, Fam107b, Fosb, Fscn1, Gadd45b,
Gas6, Gdi1, GGTA1P, Gnai3, Grin2c, Grina, Gtf2a1, Hagh, Hal, Hebp1, Hdc, Hif1a, Hsp90ab1, Hsp90b1, Hspa9, Dap, Ifi211, Ift25, Igkc, Igsf8, Il13, Il15ra, Il17ra, Il1r2, Il1rn,
Inpp5b, Irf1, Irf4, Irf8, Itm2c, Jarid2, Kit, Klc1, Klf6, Kpna3, Krt8, Krtcap2, Lamp1, Laptm5, Lima1, Llgl2, Ly75, Maoa, Marchf6, Mccc1, Mcl1, Mef2d, Mfhas1, Mif4gd, Mrpl13,
Msc, Msn, MT2A, Psap, Nampt, Nfkb1, Nfkb2, Npc2, Nsmce1, Nucb1, Nup54, Nup85, Pabpc1, Pabpn1, Parm1, Pfkl, Pgk1, Pgm2, Pim1, Pitpnc1, Pkia, Pla2g4a, Plp2, Plscr1, Pnp,
Pnrc2, Polr2k, Polr2m, Ppp1r15a, Ppp1r15b, Ppp3r1, Ppp6r3, Prkar1a, Prnp, Prpf6, Ptgs2, Ptk2b, Ptpn1, Ptpn13, Ptpn9, Pum2, Rac1, Rac2, Rack1, Rad21, Rad50, Rap1gap, Rbms1, Rela, Relb,
Retreg1, Riok3, Rnf11, Zfp36, Rnf145, Rnf181, Rnf19b, Rogdi, Rpl10, Rpl13, Rpl19, Rpl22l1, Rpl23a, Rpl28, Rpl3, Rpl34, Rpl6, Rpl8, Rplp0, Rps17, Rps19, Rps23, Rps28, Rps3, Rps5,
Rps6, Rps7, Rragc, S100a13, S100a3, S100a6, Samd4b, Sar1a, Saraf, Sbds, Selenof, Selenot, Septin9, Serpinb9, Serpini1, Sgpl1, Slc20a1, Slc25a36, Slc35b1, Slc3a2, Slc41a1, Slc7a7, Slco5a1, Smpdl3a, Snx10,
Spib, Spop, Sqstm1, Srgn, Srrt, Srsf2, Stat3, Stx7, Sumo3, Surf4, Syngr2, Tango2, Tcf7, Tent5c, Timp3, Tkt, Tle3, Tmem165, Tmem176b, Tmpo, Tnfaip8, Tnfsf9, Tnip1, Tor1aip2, Lcp1,
Traf6, Trim28, Tspo, Ubc, Usp15, Utf1, Ybx1, Yipf1, Yipf4, Ywhaz, Zfand6, Zp2, Zwint

Down-regulated or lower (261):
Abcc3, Abcd3, Acadm, Actg1, Aire, Akirin2, Akr1a1, Alox15, Angptl1, Anxa1, Anxa3, Anxa4, Aoc1, Apoa1, Apoa4, Apobec1, Apoc2, Apoe, Arglu1, Arpc2, Arpc3, Asprv1, Atp5f1a, Atp5f1c, Atp5mk,
Atp5pf, Atp6v0c, Atp6v1d, Atp6v1e1, B2m, C12ORF57, C3, Cadps, Calm1, Calm2, Calml4, Camk2b, Camp, Ccl22, Ccl5, Cd14, Cd164, Cd24a, Cd52, Cd9, Cdkn1c, Chd4, Clca1, CLCA3P, Cldn7,
Cltc, Clu, Cnn3, Col7a1, Cox17, Cox5b, Cox6a1, Cox6c, Cox7a2, Cox7c, Crip1, Csn1s1, Cst3, Ctnnb1, Ctrb1, Ctsl, Ctsz, Cxcl1, Cxcl2, Cxcl9, Cytip, Dbnl, Dio1, Dnaaf10, Dnaja1,
Dnm1, Dppa3, Dsp, Dstn, Dusp1, Dusp11, Dynll1, Eif4a2, Epcam, Ewsr1, Fabp2, Fabp5, Fabp9, Fam3d, Fezf2, Fos, Fth1, Gatm, Rgs16, Gng5, Gpx3, Grpel2, Gsta2, Gstm1, Gstm3,
Gsto1, Gtf2f1, H19, H2ac6, H2af-ps2, H2bc4, H3f3a, H3f3b, Hopx, Hprt1, Hspa1a, Hspa1b, Hspa8, Hsph1, Id2, Idi1, Ier2, Ifi30, Ifih1, Ifitm3, Ifrd1, Igf1, Igf2, Igfbp6, Itm2b,
Jtb, Jund, Kctd12, Klf4, Klk1, Krt10, Krt20, Krt7, Krt77, Laptm4b, Larp4b, Ldha, Ldhb, Ldlr, Lgals4, Lmo7, Ly6d, Marcksl1, Mdh2, Mfge8, Micos10, Mmp7, Mt4, Mthfs, Muc13,
Myl12b, Ndufa5, Ndufb5, Ndufs2, Nfkbiz, Nherf1, Nipsnap2, Npm1, Nr2f6, Nrep, Nupr1, Orm2, Osbpl5, Paxbp1, Pcbp1, Pdcd4, Pdhb, Penk, Perp, Pgrmc1, Phyh, Pigr, Pisd, Plet1, Plgrkt,
Plpp1, Polr2l, Pomc, Ppa1, Ppia, Prdx1, Psapl1, Psma3, Psma6, Psmc6, Ptgr1, Ptma, Ptp4a1, Ptprf, Rab11a, Rab24, Ramac, Rasd1, Rbbp7, Reg3g, Rnasek, Romo1, Rpl18, Rpl21, Rpl5,
Rpl7, Rps11, Rps24, Rptn, Rsrp1, S100a11, S100a8, Saa2, SAA3P, Samhd1, Sat1, Serpinb2, Serping1, Sgk1, Spp1, Skap2, Slc25a4, Slc31a1, Slpi, Smad1, Snx3, Socs2, Sod1, Spg21, Sprr1a,
Sprr1b, Sprr2e, Sprr2f, Sprr2g, Sptssa, Srsf5, Stx4a, Suclg1, Sypl1, Tacstd2, Tff3, Tmem119, Tmem176a, Tmem45a, Tmprss2, Tnni1, Tomm7, Trim25, Tsc22d1, Tuba1b, Tuba1c, Tubb6, U2af2, Ubb, Ubd,
Ube2r2, Ubl5, Ugt1a10, Uqcrb, Uqcrc2, Uqcrq, Usp18, Vamp8, Vcp, Vmp1, Ywhaq

Study: GSE2585
